Set: AC-21-IE62_0.01uM
Species: Homo sapiens
Database: Harmonizome dataset NIBR DRUG-seq U2OS MoA Box Gene Expression Profiles
Description: Dose=0.01uM, Mitoguazone, Polyamine Biosynthesis Inhibitors;S-Adenosyl-L-methionine Decarboxylase Inhibitors targeting AMD1 (Novartis, 5351154)
Link: https://pubchem.ncbi.nlm.nih.gov/compound/5351154
Set type: drug perturbation
Association: gene-drug perturbation associations by differential expression of gene following drug perturbation
Measurement: gene expression by RNA-seq

Increased expression (7):
MYL6, RPL32, SERP1, TGFB1I1, RPL11, RPL31, RPS10-NUDT3
